Organism: Mus musculus
Source: KnockTF
Method: differential expression after knockdown or knockout of a transcription factor or cofactor; direction is not given

Most changed genes, in the source's order (500):
Ifi202b, Ccnb1ip1, Defb4, Cmtm2b, Kcnc2, Dnmt3l, Serpina3i, Tspy-ps, Cib3, 2810429I04Rik, 1700006A11Rik, 1700020A23Rik, Dsg1b, Lax1, A630012P03Rik, Ankrd7, Nlrp9a, Dmc1, Ccdc175, Defb35, Slc7a12, Nobox, Acsm5, Tmem232, St6galnac1,
Neurod6, Crisp3, Nkx6-3, Or11h4, Kif14, Tex11, Nlrp4f, Pabpc6, Magix, Amer2, Dio1, Tasl2, Gm94, Gabrq, Pou4f3, Ern2, 4933424G05Rik, Ly6d, B3gnt6, Vwc2l, Mageb3, Defb13, Cyp2b19, Cpne2, Eid3,
Ptprr, Eya2, Saxo4, Crh, Rbm45, Abca16, Tmprss3, Lpar3, Spmip8, Avpr1b, Vmn1r58, Dpy19l2, Lman1l, 4933436I01Rik, Ceacam20, Tmem212, Bco2, Atp1b4, Hoxd10, Gbp8, Spata21, 1700128F08Rik, Adam6a, 4933436E23Rik, Cxcr6,
Prph2, 4933407L21Rik, Foxs1, Dema1, Gm17455, Gm5089, Ngf, Brs3, Slfnl1, Gm16845, Glis3, Gip, Il1a, Tcfl5, Lipf, 1700013H16Rik, Tpo, Ptx4, 4933416I08Rik, Eppk1, Pof1b, 1700069L16Rik, Cyp2b13, Lyzl4, Map3k7cl,
Zfp773, Rps16, Ugt2b37, Zfp819, Shc3, Slc15a1, Nkx6-1, BC037032, Klra1, Clec2g, Cd163, C1qtnf9, Cyp3a25, Synpr, Nxph2, Drc2, Dmbt1, Klhl33, Morn5, Prl7a2, 1700019A02Rik, Cyp2f2, Slc4a9, 2810454H06Rik, Prame62,
Adtrp, Myot, 4921531P14Rik, Tfap2e, Mcpt1, Gjb3, 2810471M01Rik, Lyg2, 4933402N03Rik, Ankrd66, Capsl, Cbr3, Hyal5, Hps6, Mkx, Zfp873, Wfdc17, Zfr2, Mospd4, Dbx1, Tmigd1, Cmya5, Defb19, 4930544G11Rik, Ube2d2b,
Slc26a5, Or52e15, Gpr35, Asphd1, Cplx3, Sftpa1, Pnliprp2, Fam47c, Syce3, Ano8, Gjd4, Grm2, Gpat2, Six3os1, Gpr151, Umodl1, Gm13483, Idi2, Ppp3r2, Fev, A230001M10Rik, Blnk, E330013P04Rik, 4930474N09Rik, Chrd,
5430402E10Rik, 4930558K02Rik, Akr1c21, Prl, Actrt1, Tdpoz1, Barhl2, 5330439B14Rik, Luzp2, Kazald1, AV039307, Cwh43, Cox8b, Hsd17b13, Tmem45a, Ido1, Bhlhe23, Myf5, Nkx3-2, A330049N07Rik, Prl4a1, Ttll8, Rasgrp4, Nutm1, Nxnl1,
Matn1, Hoxc13, H2-M10.1, Tektl1, Ubqln3, Gcm2, Henmt1, Sun3, Foxi1, Tekt5, Cd5l, Lce1f, 4930471G03Rik, Spz1, Fshb, Ctsr, Krt26, Rasl2-9, 4933438K21Rik, Clec12b, Vipr2, Fosb, 3830403N18Rik, Tmem207, Sva,
Cd274, Zc2hc1b, Mrgpra4, Hspb3, Mgat5b, Plk3, Tinag, Grin3b, Cd14, Bfsp1, 4930419G24Rik, Onecut3, Il31, Oas1h, Sfn, Vgll1, Cacng1, Tdrd12, Mrgprb1, Il20ra, Slc6a12, D830026I12Rik, Gm10512, 9530036O11Rik, Gzma,
Rnf112, Nlrp4b, 1700027J07Rik, Krtap13-22, Krtap5-4, Nccrp1, Lta, E130304I02Rik, Ntsr1, Cntn5, Pcdhb10, Rnft2, 4930431F12Rik, Cxcl3, Epn3, Klk1b16, Tnxb, Ca5b, Slc5a4b, Tm4sf20, Mos, Nipsnap3a, Actl10, Mfsd6l, Erc2,
Tmem53, 1700085C21Rik, Prl8a6, Tssk2, Podxl2, Myh2, Myo3b, Stox1, Ccdc125, Mrap2, Psd2, 4933401D09Rik, Grik1, Ccl3, Cdh18, Klk1b7-ps, Dzank1, C130050O18Rik, Tfap2b, AY512915, 1700020N01Rik, 2900041M22Rik, Tmem52b, Spata1, Gsc,
Nkx6-2, 4930529K09Rik, Pacrg, Mroh4, Tex22, Csn2, Mrgprg, Siglecl2, Cryba4, Smtnl1, Eppin, 4930564D02Rik, Ppp1r1a, Nek5, 4933427I22Rik, Adh6a, Wasf3, Mapk13, Colgalt2, Cct8l1, Mmp13, Trim46, Triml1, Slc46a2, Or13c7d,
9130019P16Rik, Pmp2, Kcnh7, Ocstamp, Krtap26-1, Cib4, Cdh20, Tnfrsf17, Sprr3, 1810006J02Rik, Qrich2, Mthfs, Serpinb9b, Krtdap, Trpv1, Pde6b, AA545190, Tmem171, C130026L21Rik, Sult2b1, Il11, Elmod1, 4932441J04Rik, Sprr2d, 1700003D09Rik,
Cxcl17, Ppp1r2-ps7, Slc37a1, Izumo3, 1700094J05Rik, Gzmf, 4933429O19Rik, Slc13a2, Zfp750, Ctsll3, Tagln3, Plcz1, Prss16, Myf6, Smcp, 1700122O11Rik, 4930455H04Rik, Pinlyp, 4931402G19Rik, Spred3, Ctsm, Gm11544, Ddx60, Or52z1, Lrrc23,
Gja10, Liph, 4930568G15Rik, Klk7, Krt25, Omg, Krt75, Asic5, Ces1f, Xdh, Vmn1r53, Adam7, Sbspon, Mx2, Tsku, Tmc5, Slit1, Fgf2, 3110039M20Rik, 4831440E17Rik, Lrrc38, Dvl3, Ankrd55, Myo18b, Zfp57,
1600029O15Rik, 2310005A03Rik, Sidt1, Icam5, 9430083A17Rik, Akap14, Prl2b1, Mro, Slc35f4, Obox2, Ctsj, 4930524C18Rik, Cd33, Nepn, Slc7a11, Scgb3a2, Panx2, Or6e1, Gm2011, Xkrx, Rfx4, Psg18, Fam228a, Nhlh1, a,
Cdh9, Cdkn2b, 1700123O21Rik, Cyp1a1, Pla2g3, Ssh3, Otx2, Mylk2, Fam43b, Iqcf1, Slc25a31, Or5g26, Arl13a, Cacna2d3, Agtr2, Srsf12, Fpr1, Marco, Trim15, Asb10, Pdzd9, Tmem196, Fgf18, Agrp, Unc80,
Ncr1, Ccdc73, Msgn1, Ifitm5, Rab3c, 4930480G23Rik, Crybb3, Vmn2r1, Itga10, Faim2, Apol7a, Mef2b, Fhl3, Lrrc10b, Fabp9, Uncx, Vmn1r172, Slc2a6, Rbmxl2, Sh3tc2, Plch2, Ak7, Slc30a8, Gm4850, Cylc2,
Adam2, Or6a2, Prg3, Exosc6, Drc12, 4930431P03Rik, Gm4787, Izumo1, A530053G22Rik, Oog4, Myh6, Krt33b, Insc, Svopl, Rex2, Zdhhc23, Ccl24, Adh6-ps1, Slc41a2, Ms4a4b, Tcstv3, Gm3716, Fpr-rs3, C9, Rcvrn

Perturbed factor: Sp3 (DataSet_11_145)
